ARMC7
Homo sapiens, CM4AI KOLF21J CRISPRi Gene Perturbation Atlas, Harmonizome

Up-regulated genes (240):
AADACL3, ABHD15, ACTA2, ACVR1, ADAMTSL1, ADCY6, ADORA2A, AFAP1L2, AGT, AHNAK2, AKAP6, ANGPT4, ANXA1, APC, APOL6, AQP4, ARG1, ARHGAP18, ARL9, ASMT, ATF2, ATP2B3, B9D2, BAHCC1, BASP1,
BBIP1, C10orf105, C17orf114, C1orf53, C3orf49, C6orf163, C7orf57, CA9, CAGE1, CASR, CCDC92, CD163, CDH22, CELF6, CERKL, CFAP100, CFAP299, CFAP45, CFAP99, CISH, CITED1, CROCC2, CRYBA1, CTU1, CUBN,
CXCR2, DCAF4L1, DCBLD1, DDTL, DMBX1, DNASE2B, DRC10, DYSF, EBF2, ENPP4, EPOP, ETNPPL, EVI2A, EXD1, FAM163A, FAM78A, FAM81B, FANCA, FIMP1, FRMPD3, FXN, GAD1, GAL3ST4, GALR3, GBP6,
GCSAM, GKAP1, GLT6D1, GMNC, GNAQ, GOLGA6D, GPR137C, GREM2, GREP1, GSK3A, GSTM3, GTF2F2, H2AC6, H2BC8, H2BK1, H2BW2, H3-7, HBQ1, HCN2, HEATR9, HLA-DQB1, HMGCLL1, HP, HRH1, HSPBAP1,
ID4, JUNB, KCND3, KCNK10, KIAA0825, KISS1R, KLHDC1, KLK11, KLRB1, KRT7, LARP4B, LEP, LHX1, LMX1B, LOC122539214, LOC124900192, LPIN3, LRRC32, LY6S, LY86, LYSMD1, MEIS1, MGST3, MIEF2, MMP26,
MROH5, MTAP, MUSK, MYBL2, MYBPC1, MYL11, MYL5, MYOM1, MYORG, NAIP, NALCN, NAPG, NCAN, NCKAP5, NEU4, NFKBID, NHLRC1, NLK, NLRC4, NUGGC, ODAD1, OR56A1, PCDHB10, PCDHB6, PCSK1,
PDCD2, PDE6C, PDGFRA, PDIA4, PFKFB1, PIERCE2, PIP, PKDREJ, PLIN4, POU2AF3, POU3F4, PPP1R14C, PPP1R3E, PRB4, PRH2, PROM2, PRSS27, PSMC3IP, PXDNL, PXK, RAB11FIP1, RAB27B, RAB33A, RB1CC1, REC114,
RIPOR3, RNASE11, RPGRIP1, RXFP1, SAXO5, SCARA5, SDR42E1, SEZ6L, SGK2, SHCBP1L, SHE, SHISAL2A, SIDT1, SLC1A3, SLC22A11, SLC24A5, SLC36A3, SLC46A1, SLC7A14, SMKR1, SOX30, SOX7, SP7, SPAG1, SPATS1,
SPC24, SPDYE2B, SPOCD1, ST6GALNAC2, STAMBP, STRIT1, TAFA1, TARDBP, TCHH, TDRD1, TGM2, THBS3, THEM6, TMEM154, TMEM191C, TMIGD2, TMSB15C, TNFSF13, TNN, TNNI1, TNS4, TP63, TREH, TTLL11, TUBA8,
UAP1L1, UBA5, VWA3A, WDR24, WDR70, ZCCHC12, ZCCHC2, ZCWPW2, ZGLP1, ZNF141, ZNF195, ZNF343, ZNF469, ZNF471, ZSWIM2
